cimetidine-4063
Homo sapiens, Harmonizome dataset CMAP Signatures of Differentially Expressed Genes for Small Molecules

Set type: small molecule perturbation
Association: gene-small molecule associations by differential expression of gene following small molecule perturbation
Measurement: gene expression by microarray

Increased expression (100):
ACOX3, ACSS3, ADGB, ADGRB3, ALDH3B2, APOBEC3G, ASIC4, ATF7, ATP2B4, C2CD2L, CAMK2B, CCND2, CLCN6, CLDN16, CLUL1, CNTN5, COL3A1, COL9A3, COMMD4, CTSS, CYP2B7P, DHODH, ELSPBP1, EPHB1, FAXDC2,
G3BP1, GLP1R, GNRHR, GRIP2, HIF3A, HOXD13, HSPA6, HTR6, IFT70A, ING4, INSR, KALRN, KCNAB1, KIF1C, KLK1, LCOR, LILRA5, LSS, MAPK8, MAPK8IP3, MEP1B, MS4A1, MST1L, NCAPH2, NR0B1,
NTRK1, OGG1, OSGIN2, P2RY4, PAOX, PDE7B, PDGFRA, PDX1, PHF8, PKD1, PLCG2, PLK4, POU5F1P3, PPBP, PRDM14, PRKACG, PSG11, PTAFR, PTCRA, PTGDS, PTPN12, RAP1GAP, REN, RIF1, RNF126P1,
RPH3A, SAMD4A, SCGB1A1, SCN4A, SCNN1B, SH3TC1, SIGLEC8, SLC25A30, SMG6, SNAP25, SNTB1, SNX13, SPAG6, SPATA1, ST8SIA4, SYT5, TAOK2, TBXA2R, TCF3, ULBP1, USP53, VAV2, VPS16, XRCC6, ZNF573

Decreased expression (99):
PRKAA2, ERMAP, VEZT, BTF3P12, VASP, ANXA2P1, PRR14L, RABEP1, TUBA3C, IRAK4, FGL1, P2RY1, FBXO22, ANKRD36, PLEKHB1, SMG1, ZNF768, ARHGEF38, CYB5R2, ANKFY1, MFHAS1, TNFSF12, GPRIN2, TRPV6, HOXA2,
STEAP4, NPFFR1, ANP32A-IT1, UGT8, PITPNM1, ERN2, HOOK1, TINAGL1, HSPA1L, H3C1, TAOK1, DEPTOR, WHRN, FAM53B, NFKBIL1, WDR25, DTX2, CRMP1, GPC3, ZNF669, SCD5, MYBBP1A, PCYT2, WDR62, LINC00260,
DPYS, ZNF415, ZSCAN2, ATG16L1, TRAF2, SLC6A20, H4C3, HOXC5, ZNF747, KIF13B, KRT86, DLK2, ZNF749, SDC3, PREX2, CYP26B1, INO80D, CUZD1, GTF2H2B, SSTR4, VGF, PLPPR4, CLCA1, ZNF76, OR1D2,
ZMAT5, NINJ1, IFT140, ZNF816, KCNS1, SAYSD1, SLC16A6, PAIP2B, ABCB8, NECAB3, CYP39A1, FBXO31, NGF, ACADSB, NT5M, GAN, CAMKMT, CRELD1, H1-4, SMR3A, C1RL, AMDHD2, FURIN, KMT5A
